Organism: Homo sapiens
Source: Enrichr library LINCS L1000 Chem Pert
Set type: genes differentially expressed after treatment with a drug or compound
Resource: https://clue.io/

Up-regulated or higher (135):
ABCA1, ABCC3, ABCG1, ADGRG2, AHNAK2, AKR1C1, AKR1C2, AMIGO2, ANKRD10, ANXA4, ASS1, ATF4, BCL2L1, BCL3, BHLHE41, BIK, BNIP3L, C1QA, C1QB, CALCOCO1, CAV2, CCPG1, CD55, CDC42BPA, COL11A1,
CP, CTSA, DAB2, DDX17, DDX3Y, DNAJB2, EFNA1, EIF1AY, ERBB3, FOXO4, GBP2, GOLGA8A, GPR137B, GULP1, H2AC6, HBP1, HOOK2, HTATIP2, IFI27, IRF7, IRF9, IRS2, ISG15, ISG20, ITGB4,
KDM3A, KDM5B, KLF5, KRT14, KRT23, KRT7, KYNU, LCN2, LETMD1, MAFF, MAP1LC3B, MAPKAPK2, MET, MGLL, MMP7, MVP, MX1, MX2, MXI1, NEBL, NEU1, NMRK1, NNMT, NPAS2, NPTX2,
NT5E, NUPR1, OAS1, OFD1, OPTN, ORAI3, PDGFA, PERP, PIK3IP1, PLAGL1, PLEKHA5, PLPP2, POLD4, RAB4A, RABAC1, RAP1GAP, RAP2A, RB1CC1, RELB, RHOF, RIOK3, RPS4Y1, SAT1, SCD, SELENOP,
SERPINB1, SFN, SKAP2, SLC1A1, SLC1A4, SLC38A1, SLC38A2, SLC7A11, SMAD3, SNHG32, ST6GALNAC2, STN1, STX1A, TAF1D, TBC1D8, TFPI, TGM2, THBS3, TM4SF1, TM4SF4, TMC5, TMEM135, TMEM45A, TMPRSS3, TOX3,
TPP1, TRIM29, TTC3, VAT1, WASHC4, WDR45, WIF1, WIPI1, YPEL5, ZNF292

Down-regulated or lower (153):
LMNB1, CTNNAL1, LTF, IGLL1, C7, IGL, HPRT1, RRM1, OIP5, SUB1, CIT, CKS1B, PCNA, CDC6, ID3, TMPO, PCLAF, NCAPG, RAD23B, RAD51, MCM3, RRM2, MCM10, HBB, CHEK1,
EXO1, CDKN3, NME4, VRK1, SPARC, CCN1, BIRC5, MCM2, DBF4, F3, LDHB, NEK2, ASF1B, SNRNP25, DSCC1, RANBP1, CENPN, SFRP1, DLC1, H2AX, PSMA2, SNRPD1, KIF15, ASPM, PLK4,
AURKA, DNAJC9, DUT, FUS, TOP2A, ZWINT, CDCA3, CDC45, PAICS, LMNB2, KIF20A, E2F8, BUB1, FANCI, SORL1, EPB41L2, NCAPG2, MAL, PRC1, CDCA4, AURKB, ANP32E, CCND2, ATP13A3, MAD2L1,
LEF1, GINS1, MCAM, MCM5, PRPF4, MYBL2, MCM7, POLE2, CKS2, HMGB2, FOXM1, RFC5, MCM6, CCNE2, CDC25A, EIF4E, KIF18B, SUV39H1, TACC3, HMGB3, TK1, HJURP, IGFBP2, NR2F2, MYBL1,
IL13RA2, CENPF, CCNA2, LIG1, POLR3K, SMC2, RFC3, MKI67, PCP4, ORC6, KIF11, MELK, RACGAP1, CDK1, UBE2C, DHFR, H2AZ2, RAD51AP1, ENC1, GINS2, FAM111A, SKP2, CHAF1A, SHCBP1, NEIL3,
CEP55, CHEK2, POLA2, RFC2, NCAPH, PLK1, ODC1, XIST, FBXO5, GTSE1, DTL, CDK2, TYMS, CENPU, TRIP13, ADH5, NUSAP1, LSM3, PARP2, DLGAP5, FEN1, PBK, MCM4, UBE2S, PTTG1,
YKT6, ATAD2, TPX2

Gene list: LJP005 HT29 24H-torin-2-10
